Organism: Homo sapiens
Source: Harmonizome dataset Tahoe Therapeutics Tahoe 100M Perturbation Atlas
Set type: drug perturbation
Association: gene-drug perturbation associations by differential expression of gene following drug perturbation
Measurement: gene expression by RNA-seq

Increased expression (100):
- DSPP (dentin sialophosphoprotein)
- TM4SF1 (transmembrane 4 L six family member 1)
- SPTBN1 (spectrin beta, non-erythrocytic 1)
- EIF3A (eukaryotic translation initiation factor 3 subunit A)
- TPT1 (tumor protein, translationally-controlled 1)
- AKAP12 (A-kinase anchoring protein 12)
- SERPINE1 (serpin family E member 1)
- HSP90B1 (heat shock protein 90 beta family member 1)
- ATP1B1 (ATPase Na+/K+ transporting subunit beta 1)
- HSPA5 (heat shock protein family A (Hsp70) member 5)
- EHBP1 (EH domain binding protein 1)
- NAP1L1 (nucleosome assembly protein 1 like 1)
- ENAH (ENAH actin regulator)
- VPS54 (VPS54 subunit of GARP complex)
- C3 (complement C3)
- PTMA (prothymosin alpha)
- GCC2 (GRIP and coiled-coil domain containing 2)
- MYH9 (myosin heavy chain 9)
- MDM2 (MDM2 proto-oncogene)
- TPM4 (tropomyosin 4)
- EIF4B (eukaryotic translation initiation factor 4B)
- KIF5B (kinesin family member 5B)
- IGF2R (insulin like growth factor 2 receptor)
- NKD1 (NKD inhibitor of Wnt signaling pathway 1)
- NPM1 (nucleophosmin 1)
- RPS6 (ribosomal protein S6)
- ARHGAP5 (Rho GTPase activating protein 5)
- PEG3 (paternally expressed 3)
- DST (dystonin)
- TGFBI (transforming growth factor beta induced)
- MATR3 (matrin 3)
- PDGFB (platelet derived growth factor subunit B)
- MKI67 (marker of proliferation Ki-67)
- GOLGA4 (golgin A4)
- HLF (HLF transcription factor, PAR bZIP family member)
- RPL26 (ribosomal protein L26)
- ACSS3 (acyl-CoA synthetase short chain family member 3)
- CANX (calnexin)
- CALM2 (calmodulin 2)
- HDGF (heparin binding growth factor)
- MAP1B (microtubule associated protein 1B)
- ELL2 (elongation factor for RNA polymerase II 2)
- TANC1 (tetratricopeptide repeat, ankyrin repeat and coiled-coil containing 1)
- TRIO (trio Rho guanine nucleotide exchange factor)
- GPAM (glycerol-3-phosphate acyltransferase, mitochondrial)
- PTPRM (protein tyrosine phosphatase receptor type M)
- CSDE1 (cold shock domain containing E1)
- ERC2 (ELKS/RAB6-interacting/CAST family member 2)
- OSMR (oncostatin M receptor)
- LAMB1 (laminin subunit beta 1)
- ZFHX3 (zinc finger homeobox 3)
- YWHAE (tyrosine 3-monooxygenase/tryptophan 5-monooxygenase activation protein epsilon)
- ABCA1 (ATP binding cassette subfamily A member 1)
- CENPF (centromere protein F)
- PTTG1IP (PTTG1 interacting protein)
- ZNF292 (zinc finger protein 292)
- CSGALNACT1 (chondroitin sulfate N-acetylgalactosaminyltransferase 1)
- CALD1 (caldesmon 1)
- RPS27A (ribosomal protein S27a)
- SORL1 (sortilin related receptor 1)
- PCM1 (pericentriolar material 1)
- CTSB (cathepsin B)
- PATJ (PATJ crumbs cell polarity complex component)
- FNBP1L (formin binding protein 1 like)
- HNRNPR (heterogeneous nuclear ribonucleoprotein R)
- APP (amyloid beta precursor protein)
- PPP2R5E (protein phosphatase 2 regulatory subunit B'epsilon)
- APOE (apolipoprotein E)
- STAU1 (staufen double-stranded RNA binding protein 1)
- YWHAZ (tyrosine 3-monooxygenase/tryptophan 5-monooxygenase activation protein zeta)
- RRBP1 (ribosome binding protein 1)
- SFTPA2 (surfactant protein A2)
- SLC38A1 (solute carrier family 38 member 1)
- CFB (complement factor B)
- SET (SET nuclear proto-oncogene)
- UBC (ubiquitin C)
- KPNB1 (karyopherin subunit beta 1)
- HIF1A (hypoxia inducible factor 1 subunit alpha)
- BPTF (bromodomain PHD finger transcription factor)
- PPP2R2A (protein phosphatase 2 regulatory subunit Balpha)
- SYNE2 (spectrin repeat containing nuclear envelope protein 2)
- SEPTIN2 (septin 2)
- CALR (calreticulin)
- ABI1 (abl interactor 1)
- KIF1B (kinesin family member 1B)
- CFLAR (CASP8 and FADD like apoptosis regulator)
- SESTD1 (SEC14 and spectrin domain containing 1)
- BCLAF1 (BCL2 associated transcription factor 1)
- ABCC1 (ATP binding cassette subfamily C member 1 (ABCC1 blood group))
- CKAP5 (cytoskeleton associated protein 5)
- ARHGAP21 (Rho GTPase activating protein 21)
- SOS1 (SOS Ras/Rac guanine nucleotide exchange factor 1)
- RPL14 (ribosomal protein L14)
- EIF5B (eukaryotic translation initiation factor 5B)
- RAPGEF1 (Rap guanine nucleotide exchange factor 1)
- DOCK5 (dedicator of cytokinesis 5)
- ARHGAP12 (Rho GTPase activating protein 12)
- SLK (STE20 like kinase)
- ROCK1 (Rho associated coiled-coil containing protein kinase 1)
- NFE2L1 (NFE2 like bZIP transcription factor 1)

Decreased expression (100):
SERPINA1 TIMP1 MT2A IGFBP1 FN1 PLCB1 GAPDH IGF2 SERPINA3 ERRFI1 PDLIM5 FNDC3B FTL ATXN1 PLOD2 NDRG1 VCL AHSG MAGI2 GBE1 APOA2 NPAS2 FOXP1 SCD GMDS
HIVEP2 MBNL2 INTS6 AGAP1 SLC38A2 MCL1 RUNX1 EGR1 EPAS1 HSPD1 NEDD4L PTPRN2 POTEF RPLP1 USP34 MARCKS LOC112694756 SNTB1 RPL35A TLE4 RPL36 HMGA1 ERN1 LRRTM4 SAMD4A
TOP1 UGDH PARD3 EEPD1 HPCAL1 RERE LDHA GPC3 PHLDA1 MYO1E NABP1 ATP10A CRIM1 PRKCA RPS5 DCBLD2 KDM4C SVIL GRB10 APOA1 GK ROCK2 ATP2A2 AGO2 SERTAD2
FBF1 IARS1 MAML2 PKM STK17A TNFSF14 DOCK4 LPIN2 PCCA MAP4K3 FOXO3 NRIP1 BRD4 RYBP IRF2BP2 ADARB1 PABPC1 APLP2 ITGB1 TAPBP VEGFA FOXN3 FLNB CEMIP2 JAG1

Set: Docetaxel (Trihydrate)_HepG2/C3A
Docetaxel (Trihydrate) perturbation in HepG2/C3A cell line (Tahoe Therapeutics)
